Gene list: CPC004 MCF7 6H-sb 218078-10.0
Species: Homo sapiens
Database: Enrichr library LINCS L1000 Chem Pert
Set type: genes differentially expressed after treatment with a drug or compound
Resource: https://clue.io/

Up-regulated or higher (77):
ACAA2, ACOX3, ADH5, ADSL, AKR1C3, ALDH3A2, ALDH7A1, ALG12, APOA1, APOE, ARFGEF1, ARID5B, ART3, ATN1, ATP2B3, ATXN10, BCR, BMP2, BNIP3L, CARD8, CDC14A, CLEC7A, CYP2A7, DDB2, DKFZP434A062,
DLGAP1, DSTNP2, DTNA, DUSP22, E2F1, ENPP1, ETF1, FAM234B, FRMD4A, GNL3L, HAVCR1, HBB, HSPG2, HUS1, IDH3A, IFT81, IL22RA1, ITGBL1, KCND3, KIF18B, KNL1, KRIT1, LAMA2, LIG3, LLPH,
NOS2, NPHS1, NR0B1, NR0B2, NR2E3, NRP1, NRXN2, P2RY14, P2RY2, PCLAF, PDE4DIP, PIGF, PPFIBP2, PPIA, PPP2R5D, PRPF18, PRPH, PTMA, PTPRC, RBCK1, RTN3, SH3BP5, TALDO1, TANC2, TM4SF1,
UBQLN2, ZNF329

Down-regulated or lower (84):
- ABCD3 (ATP binding cassette subfamily D member 3)
- AGK (acylglycerol kinase)
- APC2 (APC regulator of Wnt signaling pathway 2)
- ARAP2 (ArfGAP with RhoGAP domain, ankyrin repeat and PH domain 2)
- ARMC8 (armadillo repeat containing 8)
- ATF7IP (activating transcription factor 7 interacting protein)
- ATP2C1 (ATPase secretory pathway Ca2+ transporting 1)
- ATP6V0A1 (ATPase H+ transporting V0 subunit a1)
- ATP6V1D (ATPase H+ transporting V1 subunit D)
- B3GALT1 (beta-1,3-galactosyltransferase 1)
- B3GNT1
- BAD (BCL2 associated agonist of cell death)
- BECN1 (beclin 1)
- C11orf71 (chromosome 11 open reading frame 71)
- CACNA2D1 (calcium voltage-gated channel auxiliary subunit alpha2delta 1)
- CALML4 (calmodulin like 4)
- CALML5 (calmodulin like 5)
- CCDC59 (coiled-coil domain containing 59)
- CD7 (CD7 molecule)
- CD86 (CD86 molecule)
- CDT1 (chromatin licensing and DNA replication factor 1)
- CGGBP1 (CGG triplet repeat binding protein 1)
- CHD3 (chromodomain helicase DNA binding protein 3)
- CHD7 (chromodomain helicase DNA binding protein 7)
- CLEC16A (C-type lectin domain containing 16A)
- COASY (Coenzyme A synthase)
- COMMD4 (COMM domain containing 4)
- CREBL2 (cAMP responsive element binding protein like 2)
- DAXX (death domain associated protein)
- DEGS1 (delta 4-desaturase, sphingolipid 1)
- DHRS2 (dehydrogenase/reductase 2)
- DNAJC4 (DnaJ heat shock protein family (Hsp40) member C4)
- DUSP1 (dual specificity phosphatase 1)
- EIF3M (eukaryotic translation initiation factor 3 subunit M)
- ERAP1 (endoplasmic reticulum aminopeptidase 1)
- ESRRA (estrogen related receptor alpha)
- EXOSC4 (exosome component 4)
- FAM120A (family with sequence similarity 120 member A)
- FBXW7 (F-box and WD repeat domain containing 7)
- FGF18 (fibroblast growth factor 18)
- FUBP1 (far upstream element binding protein 1)
- GAPVD1 (GTPase activating protein and VPS9 domains 1)
- GIP (gastric inhibitory polypeptide)
- GNAS (GNAS complex locus)
- GNPDA1 (glucosamine-6-phosphate deaminase 1)
- GPR176 (G protein-coupled receptor 176)
- GUCY1A2 (guanylate cyclase 1 soluble subunit alpha 2)
- H1-1 (H1.1 linker histone, cluster member)
- HHEX (hematopoietically expressed homeobox)
- HNRNPH2 (heterogeneous nuclear ribonucleoprotein H2)
- HNRNPH3 (heterogeneous nuclear ribonucleoprotein H3)
- HROB (homologous recombination factor with OB-fold)
- HSPH1 (heat shock protein family H (Hsp110) member 1)
- ICAM3 (intercellular adhesion molecule 3)
- IGHM (immunoglobulin heavy constant mu)
- IL6ST (interleukin 6 cytokine family signal transducer)
- LIPA (lipase A, lysosomal acid type)
- LRP10 (LDL receptor related protein 10)
- MELK (maternal embryonic leucine zipper kinase)
- MYL9 (myosin light chain 9)
- NUSAP1 (nucleolar and spindle associated protein 1)
- OARD1 (O-acyl-ADP-ribose deacylase 1)
- OSGIN1 (oxidative stress induced growth inhibitor 1)
- OXCT1 (3-oxoacid CoA-transferase 1)
- PCM1 (pericentriolar material 1)
- PLXNA1 (plexin A1)
- POLD4 (DNA polymerase delta 4, accessory subunit)
- PPP2R3C (protein phosphatase 2 regulatory subunit B''gamma)
- PRB1 (proline rich protein BstNI subfamily 1)
- PRCP (prolylcarboxypeptidase)
- PRDX6 (peroxiredoxin 6)
- PSMC6 (proteasome 26S subunit, ATPase 6)
- PUM2 (pumilio RNA binding family member 2)
- QTMAN (queuosine-tRNA mannosyltransferase)
- RAD54L2 (RAD54 like 2)
- RFPL2 (ret finger protein like 2)
- RPN1 (ribophorin I)
- SORBS3 (sorbin and SH3 domain containing 3)
- SPAG7 (sperm associated antigen 7)
- SQOR (sulfide quinone oxidoreductase)
- STAT5B (signal transducer and activator of transcription 5B)
- TFDP1 (transcription factor Dp-1)
- TMEM97 (transmembrane protein 97)
- ZNF586 (zinc finger protein 586)
